Organism: Homo sapiens
Source: Enrichr library Gene Perturbations from GEO
Set type: genes differentially expressed after knockdown, knockout, mutation or overexpression of the named gene
Resource: http://www.ncbi.nlm.nih.gov/geo/

Up-regulated or higher (204):
FSTL3 MRPS30 SHPK PLD5 CCNA1 SLC25A4 ADAP1 RHOD MED24 SNORD96B KRT6C PADI4 ITCH-IT1 BOP1 IRX2 ATG16L1 ST6GALNAC5 OSR1 SNORD96A PRKAG2 SLC26A2 SAPCD2 ASAP3 INTS13 LYAR
LTV1 SERPINB7 GPSM2 MRPL41 CTNNAL1 EIF3CL JPH1 KANK4 GMPR LPIN1 A4GALT PRXL2C CDCA8 DANCR ANXA3 OPLAH PITPNC1 KRT16 PRR15L SLC25A13 TPM3P9 KRT6A GADD45B MAP2K1 UBIAD1
KLK10 SFTA1P KRT16P2 DUSP5 MAL2 RGS2 LRRFIP1 HES7 EXOSC8 CHN1 PPP1R14C KLF4 HBA2 MYEOV SERPINB2 CPA4 GMNN TGM1 ARHGAP27 CENPK THBS1 COTL1 ATAD3A BAIAP2L2 MIR574
ANPEP VGLL1 ACD MLKL CDC20 KRT5 NUDT15 PPARGC1B PHACTR3 AARD CPVL MT1E KLK6 GCNT3 POLR3G SPINK6 LRRC59 KRT6B SCNN1G SGK1 PKP2 MCM3 CD24 RDH13 SACK1D
TFCP2L1 FBXL6 SUV39H1 ALDH1B1 VSTM2L BCYRN1 SLC25A19 P3H2 MTARC1 JADE2 POTEE SNORD36A FGFBP1 BUB1 GINS2 DSCC1 PARP1 LINC00052 PLK1 POP1 ADRA1B CSTF2 TIMM8A TYMS SFRP1
S100A2 BCL2L1 KRT14 EFEMP1 SLC25A15 RPS6KA4 RGMA EVL FAM25A FKBP5 DSG3 TPX2 DKK1 STAMBPL1 ABLIM3 AOX1 EMP1 CCNA2 CAVIN2 ANXA2P1 NEK6 RPS7 CEP55 MIPEP TYMSOS
SNORD30 RERG CARD10 CAV1 MRPL1 PTGER4 COPS8 PM20D2 GRAMD2A TRNP1 TENT5B CLIC3 RAC3 RBM28 DNER TRIP13 MT1G SPRY2 TEX30 LCMT2 PLAC8 ZFP36L2 TRMT6 VGF KLF9
BUB1B SUSD2 ERVMER34-1 SOCS2 TOMM40 AVPI1 A2ML1 SLC2A4RG KLK7 KLHDC4 CCDC86 SNAI2 GOT1 IRS2 PDHA1 TACC3 RIPOR2 CCNC FJX1 RPUSD1 SAC3D1 SCNN1B KLK5 KHDRBS3 VARS2
SNORD99 NMU MAFB EPSTI1

Down-regulated or lower (396):
TXNRD1, TNFRSF11B, SAA2, SCD, VSIG10L, CTSH, MAP1LC3B, TM7SF2, AKR1B1, PHGDH, PTHLH, TP53INP1, SELENOM, CDH2, HLA-H, ATOSA, ABCC2, SIRPA, TTYH3, FUCA1, PANX2, SERPINA3, PPFIBP2, ABCA1, CUEDC1,
SLC6A14, COL16A1, CYP4F11, MIR205, CA9, IGFBP3, BGN, TST, SIX5, ANKRD33, SERPINE2, CD44, GBP2, PDK4, PRRG2, LYN, SERPINB3, GNE, AGR2, NQO1, ACVR1, GLMP, GNG11, PLAU, COL7A1,
MMD, XDH, TMEM132A, MXD1, CTSO, SPTSSA, GRN, RPL28, MANSC1, CXCL2, RAB26, PLAUR, RNASET2, TRAPPC2B, HLA-A, RHOBTB3, PLOD2, PGD, MIR302C, TNC, H2AC20, ULK1, TCN1, CYBA, EXT1,
IRAK2, FXYD3, LGALS3BP, PDK3, SCARNA9, IL17C, BNIP3, FGF2, FBXO32, BCL6, CRABP2, LUM, TMEM44, TFPI2, SPTSSB, CTDSP2, TNFAIP2, RAC2, RNA18S5, RIT1, GLRX, AKR1C4, CFD, QPCT, CD82,
ATP6AP2, SNCAIP, HSD17B2, ERGIC3, SLC16A4, PCMTD1, TNFRSF21, DYNC1H1, NUPR1, SLITRK5, PAPPA, CNOT8, IL6, BLVRB, MSRB1, RND3, APP, EPB41L4A-AS1, PID1, GSDME, CD163L1, RARRES1, STAT2, CEACAM6, RAB31,
BTG1, EFNA1, CD70, MSRB2, CSTA, G6PD, SAT1, INSIG1, RAB13, MR1, BHLHE41, TNIP3, BCKDHA, CD14, RNU1-3, PSAP, CFB, CYP1A1, SCG5, NRIP1, TSKU, ART3, WSB1, SPOCD1, TSPAN31,
MARCKSL1, CYBRD1, BDKRB1, ZNF362, DHRS3, TMEM263, IMPA2, PTGR1, SLC35E2B, RDH10, ARL14, FOXA1, SERPINB4, S100A8, IL1A, DENND11, CD99L2, SIK1, ZNF83, ZFP36L1, SLC18B1, IL1B, SH3PXD2A, NOX5, S100A4,
WIPI1, NT5C2, TRAPPC6A, SAA4, ATOX1, ANXA8L1, LXN, SLC46A3, CLCA2, ENC1, LYPD3, WDR54, SQSTM1, HMGCS2, ERRFI1, CHST15, SIDT2, KYNU, IL11, ZMIZ1, TMEM205, CSF2, HIF1A, PLEKHF1, LEMD1,
NMRAL2P, RHOB, CXCL8, TSPAN9, TBL1XR1, PHLDA1, CYP24A1, HMOX1, RNF144B, SOD2, INAVA, CHMP1B, YPEL3, PMAIP1, DIO2, GPNMB, NOTCH3, ALDH3A1, CBLB, ID3, WDR26, WNT5A, IFNGR1, STC2, HOXA5,
GM2A, SLC9D1, FAH, IGFBP6, SLC7A11, IGF2R, RB1CC1, ALDH5A1, FOSB, NAMPT, STC1, CHD9, CREBRF, DCN, YPEL5, MGP, H2AC19, COXFA4L3, TENT5A, SLPI, MAST4, IL36G, SRGN, ALDH1A3, S100A7,
PGLS, NIPSNAP1, UGT1A6, SSR4, EPHX1, IFT43, MKLN1, HTRA1, HLA-B, TP63, ECH1, MARCKS, ABCC3, GDF15, DENND5A, SPOCK1, SEMA6A, ALDOC, TMEM45A, C12orf57, RNF24, PTGS2, TMEM106B, ITGA2, ZNF217,
ALDH3A2, CEMIP, CYP1B1, PI3, UGDH, PIR, CEBPD, ACKR3, OSGIN2, GLS, C5orf15, FABP4, SLITRK6, ERMP1, SNORD13, MLLT11, CST3, IFI27L2, CITED2, FTL, TRIM31, OXR1, SNORA12, ZC3H12C, DNASE2,
NMB, FZD6, SLC25A37, AKR1B15, PURB, VIM, PJA2, KLF2, MINPP1, MFSD1, TNFRSF14, PAPSS2, SOX4, PDZK1IP1, RAP1GAP, TNFSF10, RABAC1, DEFB4A, NCOA7, TNFSF9, BHLHE40, GCLC, IGIP, BASP1, NR4A2,
CCL20, PIP, FBP1, ATP6AP1, HBP1, BNIP3L, AKR1C3, VEGFC, TPP1, CCNG2, KLHDC2, SMIM14, RIPK4, TIMP1, FNDC3B, SEMA3C, TNS3, LCN2, DDIT4L, LGALS7B, MBOAT7, UGCG, TBL1X, SEL1L3, NDRG1,
GPX2, CCDC92, KDM5B, CPD, MXD4, PGRMC2, IER3, SAT2, AHCYL1, PCED1B, S100A9, NFKBIZ, CLDN1, KLHL24, TP53BP1, C1QTNF1, SCPEP1, IFNGR2, TRIB2, CXCL1, AKR1B10, CLDN12, VCAN, FTH1, GGH,
SMAD3, HECA, PFKFB4, SLC11A2, CKAP4, GABARAPL1, PLXNB1, RNF145, ENO2, ANKRA2, PLAAT4, TMEM59, HBEGF, PLAT, KRT24, PTPRF, TFPI, ZC3H12A, TMC4, CA12, ZFAND5

Gene set: TP53BP1 KD human GSE54268 sample 697
Study: GSE54268
